TCF7L1
Homo sapiens, Harmonizome dataset CM4AI KOLF21J CRISPRi Gene Perturbation Atlas

transcription factor 7-like 1 (T-cell specific, HMG-box). This gene encodes a member of the T cell factor/lymphoid enhancer factor family of transcription factors. These transcription factors are activated by beta catenin, mediate the Wnt signaling pathway and are antagonized by the transforming growth factor beta signaling pathway. The encoded protein contains a high mobility group-box DNA binding domain and participates in the regulation of cell cycle genes and cellular senescence. [provided by RefSeq, Nov 2010] (NCBI Entrez Gene Database, 83439)

Set type: gene perturbation
Association: gene-gene perturbation associations by differential expression of gene A following perturbation of gene B
Measurement: gene expression by RNA-seq

Increased expression (353):
ACCS, CELA1, CRH, MAGED4, SPDYE11, COPZ2, PNOC, NPIPA8, C1GALT1C1L, KRT78, B3GNT8, ATOH7, DBNL, JCHAIN, LGALS4, UMODL1, SLC2A13, SUSD2, KCNJ1, HSD3B2, OLIG2, MUSK, ASPA, TNFSF13, PBOV1,
SHCBP1L, GPR26, MID2, MYOM3, LYNX1, SLC39A5, BRINP3, MYO1A, SPHK1, MRGPRX3, MICU3, MROH2A, NLRP5, KIF19, IL17B, PLA2G1B, TCN1, ADAM29, SPNS3, GSTO1, TMEM156, ARGFX, CD86, PRG2, MMRN1,
NFE2, SP5, HMX1, OIT3, ITIH3, EVPL, GAD1, KRTAP5-7, PCDHGA12, IL23R, PRSS21, SPDEF, FXYD3, KRTAP13-4, ADAMTS19, CYP2W1, CIMIP2B, GPR33, PNLIPRP1, RHCG, FMO1, MLN, SMLR1, RGMB, NEURL3,
ADRB1, MYEOV, GRAP, MYL10, KHDC1L, SDR16C5, CCER2, MCHR1, OR10H3, FAM237A, FMNL1-AS1, CD8B2, H4C15, PEAK3, TEX13C, MPIG6B, VXN, DIPK2B, CBLIF, DNAI7, STYXL2, GIPC3, KY, RNF186, PNPLA1,
NTRK1, ZNF589, GJA1, TMPRSS11F, TMPRSS11D, HLF, PLEKHG4, NYAP2, NXPH4, NXPH3, PRSS41, PCDHB7, TNNI2, CCNB3, RAET1G, LIPF, GGT6, ARHGAP10, ADIG, CCR4, ARMS2, NPFF, KLRF1, SLAMF1, NHLRC1,
S1PR4, TMCO2, CCR6, PCDHB11, PTPRC, PTPRG, TNFSF15, RSPO1, RNASE11, COL17A1, C8orf89, PROK1, ZFP92, TTC16, CFAP47, IGSF6, SLC4A1, CRYBA1, RBM24, TBC1D10C, PLA2G12B, VWA3B, COX7B2, BPIFB1, HOXD3,
FAM177B, NPHS2, CPA3, CPA2, TREH, APOC4, POU2AF1, ENTPD8, SHISA8, AGXT2, SIGLEC11, SIGLEC15, MAGED4B, FOXF2, SERPINB7, PLA2G2F, MEIS1, IL25, LAMB1, FAM151A, SFTA2, BTG4, PDK4, MZB1, CFB,
MYADML2, C1orf105, B4GALNT2, NR6A1, PRSS38, OTOP2, NT5C1A, NT5C1B, SOSTDC1, CD28, SH2D1B, CYTH4, MOBP, NKX6-3, NLRP14, PIH1D2, FNDC9, LRRC46, PPEF2, AK4, CSTA, LST1, TMEM132E, GP5, DNAJB13,
CT55, SLITRK6, C18orf63, DCAF8L2, EPX, CHRM4, PDCD1, GLOD5, TBPL2, MBOAT4, CLCA4, KCNJ13, KIF4B, FGF10, ZMYND12, SLC36A3, ACKR2, CNIH4, KLHL31, ZGRF1, AGFG1, ALX1, DRG1, MPRIP, ING1,
KCNAB2, YRDC, PTPRM, RAP1GAP, RBM28, ODC1, PPP6C, BNIP3, ACOXL, MIDEAS, RPS27L, NKX1-2, HELZ, TMEM94, VSIG10, IRS1, LINGO2, EZR, VCAN, CRYBA4, MRPL15, CPB2, CXCR2, IDH3G, COL1A2,
TBX15, ANKFN1, DMXL1, ISM2, NR5A2, ATG2A, IL12A, ZNF608, RPL29, DYNC1H1, MAPKAPK5, BRINP1, RNF170, ADGRV1, TLK1, RBP1, SPSB4, MAP7D2, RIMS2, DOCK1, HEMK2, CAPN5, CHRNE, SLC4A7, RBM17,
TNIK, FABP5, LPAR6, TRIM71, ANK2, CPSF4, PMVK, DACT1, FAM24B, CREBBP, IL17RB, PGM2, CRYBB1, IFT43, ZNF33A, IRX2, CDK9, RBM41, UBE2J1, HMOX1, TSC2, LRRC17, CHD7, KCNA7, MRAP,
SATB2, SYCP3, SIM1, NKX3-1, KRT222, CBX1, SLCO5A1, SERINC5, RXYLT1, DTWD1, BTF3, PLEKHA8, DUSP28, MALT1, DOCK10, XKR5, C16orf54, VAT1L, ZFP82, ZNF687, ABHD17C, CCND3, CD200, RRAGD, H2AC25,
ADCY5, PPM1L, MEX3D, SMARCA2, CCND1, DDX43, DNMT1, ZNF516, EBPL, ING5, BBS2, GPR153, TRIP10, PPIF, PLXNA4, OMG, YPEL5, DLGAP1, POU2F1, DNAI3, AKNA, CUZD1, DAB1, KCNG1, ZNF525,
RSU1, ATP6V0C, RPL39L

Decreased expression (180):
GRIA4, BCO2, PKHD1, NFKBIE, CDCA8, FBXO43, ZNF324B, CNN2, TCF7L1, STT3A, WSCD2, MTX2, ZFC3H1, CCNL1, PFN4, PBLD, NPY, USP26, DNAJC5G, PDE6C, ZNF396, OR56A3, CYP3A43, DQX1, DAND5,
IRX3, BIRC3, NBPF8, WNK4, CD68, TMIGD3, TSHZ3, HHIPL2, ADIRF, RAD21L1, DPRX, CXCL16, PCDHGA9, YPEL4, C1orf162, REC114, MIP, GOLGA8M, RSF1, CYP2F1, CCNA1, PPP2R5B, AGA-DT, GOLGA6B, OLFML1,
CCDC17, SMIM31, GNGT2, VCX3B, IPO11, TMEM218, CSMD1, S100A10, LCA5L, CLN5, TMEM229B, SLC31A2, MAP2K7, TNNT1, SERPING1, GFOD1, BMP8A, SLC5A2, PCDHGA5, IRF4, MLKL, POM121L2, GSDME, BEST4, HIF1A,
SH2D4B, SAXO5, CCDC68, SBF2, SYP, PDE4B, ITPR2, SOCS6, NOL7, CDC20, FYB2, ZBBX, MAP3K12, ZNF670, ETV6, OFD1, SLC19A1, CYP2A13, AIG1, NAV3, XPC, BCL3, ALDH2, TMX4, ZNF572,
PIGBOS1, PJA2, SHD, CD101, VAPB, FAM199X, CARF, INKA2, GK5, DFFB, DOCK11, PITPNM3, PLIN5, AP4B1, MRPL9, DCTD, ZNF433, STARD3, SORCS3, PRRT2, CA12, PKM, KIF18B, TTC31, FBXO16,
SENP7, CHIC1, SPDYE2B, BICDL2, UNC50, PPEF1, ADGRF3, SHC1, PP2D1, NEXN, HTR1E, FBXO36, HARS2, RAB37, OPCML, TTI1, TMEM220, SLC2A6, CENPA, UBR3, SOBP, DNAJC4, CCDC33, KCNQ1, STC1,
TENM3, NIPBL, TERF1, DERL1, IMPDH1, CCDC3, SPATA7, ACD, PSD, ELK4, APBB2, CPT1C, ZSCAN2, ZNF620, TMEM50A, ZER1, NUDT4, C2CD2, ARSJ, SKIL, SPRYD4, SAMD14, TNFAIP2, PWWP2B, PMS1,
TPI1, TRERF1, SUMO1, FARSA, IP6K2
